Organism: Homo sapiens
Source: Enrichr library LINCS L1000 Chem Pert
Set type: genes differentially expressed after treatment with a drug or compound
Resource: https://clue.io/

Up-regulated or higher (80):
KIF15, ADH5, ANAPC5, GFI1, HAVCR1, IL12A, ATP2A3, EZH2, PGM1, DTNA, CBLL1, CPOX, ZWILCH, TCTN1, TBC1D1, NPR1, PTPRC, ZNF783, PDGFRL, IGHA1, NYX, MIA2, AASS, PPFIBP2, MPP3,
ATOSB, PDS5A, FGA, NPRL3, ZNHIT6, CLCNKB, NPAS2, PPIA, MAPRE3, OCEL1, DTX2, BRD3OS, DKFZP434A062, ZNHIT2, KRT19P2, SEC63, CBX3, MVB12B, MARS1, CYP2E1, FASTKD1, NTRK2, ZWINT, TRAM2, CTRB2,
SHTN1, NR4A1, KIF22, ALDH3A2, CPD, PIGF, TAPBPL, ZSWIM1, AGK, ADAMTS8, ADCYAP1, MTHFD2, SYNRG, CALU, TM9SF1, KDM4A, PMPCB, DPYSL4, L1CAM, QPCTL, CEP76, CAD, GSAP, NOX4, ZNF33B,
TLE4, MTERF4, HTR3A, NPM1, KCNK5

Down-regulated or lower (71):
- STX4 (syntaxin 4)
- ARHGDIB (Rho GDP dissociation inhibitor beta)
- GBE1 (1,4-alpha-glucan branching enzyme 1)
- RAB27A (RAB27A, member RAS oncogene family)
- CMPK1 (cytidine/uridine monophosphate kinase 1)
- DR1 (down-regulator of transcription 1)
- PIN1 (peptidylprolyl cis/trans isomerase, NIMA-interacting 1)
- FOLH1 (folate hydrolase 1)
- ATP6V1D (ATPase H+ transporting V1 subunit D)
- ATP2B1 (ATPase plasma membrane Ca2+ transporting 1)
- FST (follistatin)
- FBXW7 (F-box and WD repeat domain containing 7)
- CACNB1 (calcium voltage-gated channel auxiliary subunit beta 1)
- CDK10 (cyclin dependent kinase 10)
- PSME2 (proteasome activator subunit 2)
- BRCA2 (BRCA2 DNA repair associated)
- FERMT2 (FERM domain containing kindlin 2)
- STAT5B (signal transducer and activator of transcription 5B)
- ASGR2 (asialoglycoprotein receptor 2)
- FOXA2 (forkhead box A2)
- RAI14 (retinoic acid induced 14)
- SOX11 (SRY-box transcription factor 11)
- CHD3 (chromodomain helicase DNA binding protein 3)
- ANO10 (anoctamin 10)
- YJU2 (YJU2 splicing factor homolog)
- SATB1 (SATB homeobox 1)
- ZNF586 (zinc finger protein 586)
- IKBKB (inhibitor of nuclear factor kappa B kinase subunit beta)
- CNTLN (centlein)
- CD7 (CD7 molecule)
- ATP2A3 (ATPase sarcoplasmic/endoplasmic reticulum Ca2+ transporting 3)
- HADHB (hydroxyacyl-CoA dehydrogenase trifunctional multienzyme complex subunit beta)
- CREBBP (CREB binding lysine acetyltransferase)
- ATP8B4 (ATPase phospholipid transporting 8B4 (putative))
- AMT (aminomethyltransferase)
- OPLAH (5-oxoprolinase, ATP-hydrolysing)
- DCPS (decapping enzyme, scavenger)
- RETREG2 (reticulophagy regulator family member 2)
- TFDP1 (transcription factor Dp-1)
- GMIP (GEM interacting protein)
- HLA-DRB6 (major histocompatibility complex, class II, DR beta 6 (pseudogene))
- CD86 (CD86 molecule)
- SBSPON (somatomedin B and thrombospondin type 1 domain containing)
- CEP83 (centrosomal protein 83)
- HADH (hydroxyacyl-CoA dehydrogenase)
- ZNF287 (zinc finger protein 287)
- BCLAF1 (BCL2 associated transcription factor 1)
- ZC2HC1C (zinc finger C2HC-type containing 1C)
- CAPRIN1 (cell cycle associated protein 1)
- APOC4 (apolipoprotein C4)
- INPP1 (inositol polyphosphate-1-phosphatase)
- AURKA (aurora kinase A)
- DOK4 (docking protein 4)
- ESRRA (estrogen related receptor alpha)
- HSPA1A (heat shock protein family A (Hsp70) member 1A)
- GFI1B (growth factor independent 1B transcriptional repressor)
- CENPM (centromere protein M)
- BAD (BCL2 associated agonist of cell death)
- CXCR3 (C-X-C motif chemokine receptor 3)
- CASP2 (caspase 2)
- ARL4C (ARF like GTPase 4C)
- KHDC4 (KH domain containing 4, pre-mRNA splicing factor)
- BABAM2 (BRISC and BRCA1 A complex member 2)
- GH1 (growth hormone 1)
- CAPNS1 (calpain small subunit 1)
- NPEPL1 (aminopeptidase like 1)
- FAM215A (family with sequence similarity 215 member A)
- FZR1 (fizzy and cell division cycle 20 related 1)
- AMZ2 (archaelysin family metallopeptidase 2)
- CPNE3 (copine 3)
- KYAT3 (kynurenine aminotransferase 3)

Gene list: CPC008 MCF7 24H-BRD-K45399554-10.0
